Set: Genes Down-Regulated In Expression In Quadriceps Muscle Of Clcn1 Null Myotonic Dystrophy Mice (MOE430B Array) GSE14691
Species: Mus musculus
Database: Enrichr library HDSigDB Mouse 2021
Study: GSE14691
Set type: gene signatures collected for Huntington's disease research
Resource: https://www.hdinhd.org/

Genes (98):
Actr3b, Ttf2, Kif3c, Taf9b, Efcab14, Serbp1, Dusp3, Dcun1d2, Cyfip2, Sgcg, Ddah1, Msrb3, Mtf1, Bnip2, Neto2, Nmt2, Mpped2, Ube2v2, Aven, Mrpl52, Phf14, Ky, Leo1, Hsd17b7, Krt222,
Tmem161a, Neurl2, Maf, Ostm1, Nmral1, Egflam, Unc13c, Deptor, Ccnyl1, Cdk7, Castor2, Lsm6, Rbbp5, Tmem232, Glo1, Calm1, Jph2, Myoz3, Klhl8, Prkag3, Ttbk2, Naa16, Gpd2, Wdr59, Osbpl6,
Abcd2, Nbdy, Appl1, Cacna2d1, Ube2n, Rnf11, Gskip, Plcd4, Mast4, Mamstr, Podxl2, Aldh1l2, Cdh4, Sdccag8, Rmdn1, Rragd, Mrln, Camk2a, Ccdc47, Fsd2, E2f3, Tigar, Itga4, Dlg1, Eya4,
Prkab2, Pde7a, Atl2, Ccdc28b, Rbfox1, Ggnbp1, Esr1, C2cd2, Hjv, Lmbrd1, Tmem126b, Cmss1, Prss23, Ssbp2, Mlec, Socs2, Mss51, Cobl, Entpd4, Mfap3l, Rps6ka5, Ociad2, Arhgap44
